Organism: Homo sapiens
Source: Enrichr library LINCS L1000 Chem Pert
Set type: genes differentially expressed after treatment with a drug or compound
Resource: https://clue.io/

Up-regulated or higher (45):
ACAT2, AICDA, AIRIM, APIP, APOE, APPBP2, ARRB2, ASGR2, ATN1, BAX, C11orf71, CALD1, CAV1, CCND2, CDC45, CHST4, COL18A1, CSF2RA, DPYD, EI24, ETV2, GHR, GMFB, HK1, HLTF,
HSPH1, LOC100505650, MBNL2, MELK, MLLT11, NIBAN1, ODR4, OXCT1, P4HA2, P4HTM, PHGDH, RAD50, RETREG2, RSU1, SKP1, TAF1A, TM9SF3, TRAPPC11, ZNF586, ZNF91

Down-regulated or lower (30):
AAGAB, ACOT7, ACTL7A, ALX3, ASMT, BAHCC1, BCL2L10, BMP5, CEP57, EHD1, EHMT1, FGA, FKBP1A, GATA3, IFNA2, ITGA5, ITGA6, JMJD6, L1CAM, LMO4, LOC100499177, LPGAT1, NOS3, NPRL2, NRAS,
PCM1, PRR15L, RPP38, SMNDC1, TM4SF1

Gene set: CPC008 HT29 6H-ncgc00165199-01-10.0
